Gene set: Chloroquine-21.95 uM in DMSO-Rat-Primary rat hepatocytes-1d
Species: Rattus norvegicus
Database: Enrichr library DrugMatrix
Set type: genes differentially expressed in rat or human cells and tissues after a compound
Resource: https://ntp.niehs.nih.gov/drugmatrix/

Up-regulated or higher (278):
Tfam Atp6v0b Pgk1 Shmt2 Tnpo3 Lgals3 Hspb8 Khk Fam111a Pon1 Capn15 Cidea Ugdh Apoa2 Akr1b15 Wdr12 Ethe1 Cox18 Kpna3 Slc2a2 Zwint Papola Creg1 Slc3a2 Popdc2
Apcs Atp6ap2 Insig2 Asgr1 Pgrmc1 Rbm3 Rmi1 Plrg1 Cdv3l1 Nqo1 Ostf1 Ndufb8 Xpo1 Dynll2 Tpm4 Anxa5 Serpina3n Slc40a1 Rps17 Eif3h Serpina3c Smad5 Abcc1 Cope Pdcd2
Mrpl9 Psme4 Ppif Usp3 Dnase2b Selenop Ppm1a Klf6 Rab11a Park7 Nsun2 Enpep Serping1 Eif5 Pelo Pmvk Use1 Wbp1l Egln3 Ppp2ca Srrm2 Uqcrh Cdc50a RGD1561181 Mgat3
Dio3 Slc35f5 Nifk Mpp1 Dgat2 Cyp1a2 Etf1 Ugp2 Odc1 Fam162a Psmc2 Plin3 Hrg Vtn Srxn1 Ibsp Adh1c Tcp1 Vps51 Psmd5 Nop53 Apoa5 G6pd Ero1a RGD1563521
RGD1565157 F10 Akr1a1 Acy1 Stap2 Eif2s1 Eef1b2 Akr1c14 Eif3a Gldc Hmga2 Cyp3a23-3a1 Ptpn21 Arf5 Mif Mag Pcbp1 Aox1 Ccdc86 Uap1l1 Rab5if Psme2 Fabp1 Farsb Abi1
Ybx1 Txn1 Egln1 Wsb2 Cyp2e1 Map3k12 Atp5mc1 Acadm Cxcl11 Ldhal1 Ahcy Cstb Vegfa Man2a1 Tmem176a Rpl12 Hcfc1r1 LOC100125365 Gdi2 Slc6a18 Rps7-ps20 P4ha2 HSD3B Vdac3 Rpl6
Gspt1 Nlgn2 Cyp2a2 Slc22a1 Dhrs1 Gclc G0s2 Kti12 Hspa8 Sc5d Baat Golga7 Rnase4 Prelid1 Cideb Ptgr1 Slc16a3 Npm1 Dnajc3 Inhbe C9 Cyp3a18 Pdk1 Prph Utp3
Gclm Stip1 Eef1g Serpina3m Ube2b Abcc2 Slc17a5 Psmc1 Ddx24 Ssr2 Oser1 Zfp36l1 Sult1e1 Apoc1 Glod5 Churc1 Sdhb Rpl35a C13h1orf115 Ppp3ca Comt Akr7a3 Timm8a1 Acaa1b Srd5a1
Psma4 Dapk1 Gsta3 Plg Lamp2 Hmox1 Mrpl45 Clcn1 Gstt3 Pabir1 Tgoln2 Ddx1 Cnppd1 Msmo1 Sod2 Tubb5 Pacc1 Rnh1 Clta Irf7 Stk38 Psmb7 Ccng1 Pigr Acadl
Ran Map2k5 Copb2 Map2k1 Adora1 Glmp Srsf5 Stbd1 Emc3 Agt Cox17 Anp32a Hsd17b6 Anapc11 Smox Cr1l Fam32a Gabarap Skap2 Eif4a1 Swi5 Rpl32 Tmem256 Nsa2 Usp5
Hikeshi Banf1 Rarres2 Cyp2c6 Gsr Gc Eef2 Osgin1 Sars1 Psma5 Dus1l Rpsa Gstp1 Asgr2 Rufy1 Fbxo7 Rpl10a Wfdc2 Psmb10 Macrod1 Rbis Fth1 Pah Afg3l2 Ap1ar
Gpnmb Gsta2 Tacr1

Down-regulated or lower (322):
A2m, Abhd17c, Abhd2, Acads, Acsl1, Acta1, Acta2, Adss2, Agl, Agrn, Akap17a, Alb, Aldh3a2, Ammecr1l, Anapc5, Ankrd13c, Ap2m1, Aplf, Apoa1, Apoe, Arf4, Arhgap21, Arhgef7, Arl2bp, Armc10,
Atp5f1a, Atp5f1d, Avpr1a, Bag3, Bex3, Bmp1, Brox, Bsg, Btf3, Bzw1, C1h11orf58, C2, Ca3, Calm2, Calm3, Carhsp1, Cav1, Cavin3, Ccl2, Ccn2, Cd276, Cdc42, Cdh1, Cdh17, Cdipt,
Cebpd, Cfl1, Chmp6, Cib1, Ckap5, Clu, Cnn1, Cnn2, Cnn3, Coa5, Cog2, Col4a1, Col4a5, Cops9, Coq4, Cox19, Cox7a2l, Cp, Cpb2, Crb3, Creld2, Cryab, Crym, Ctsf, Cul3,
Cxcl1, Cxcl16, Cycs, Cyp2c22, Dcakd, Ddx42, Dis3l, Dlc1, Dpagt1, Dpyd, Dsp, Dstn, Dync1i2, Dync1li2, Dynll1, Ebpl, Echdc2, Ehd1, Eif4ebp1, Emc10, Epcam, Erp29, Esam, Fads1, Fads3,
Fam107b, Fam3a, Fam98a, Fat1, Fbxw5, Fhl2, Flna, Gadd45a, Gars1, Gnb1, Gpx2, Grhpr, Gusb, Havcr1, Hexa, Hif1a, Hmgn1, Hnrnpa1, Hp, Hprt1, Hsbp1, Hspa5, Il15, Ilk, Immt,
Isyna1, Itih3, Itpa, Kat2b, Kcna2, Kdelr2, Kmt5a, Kmt5c, Laptm4b, Larp7, Ldha, LOC100910973, LOC120101643, LOC685548, Lrrc42, Lurap1l, Lypla2, Macir, Macroh2a1, Manf, Maob, Marcksl1, Mbd3, Mdh2, Mfge8,
Mgmt, Mgst1, Minpp1, Mpc1, Mrfap1, Mrpl17, Mrpl53, Mrps12, Mrps33, Mrps7, Mtarc2, Mtmr11, Myadm, Myh9, Nap1l4, Ncdn, Ndufa5, Ndufb11, Nedd4, Nedd8, Nek9, Nfe2l2, Cbfb, Nipsnap1, Nme1,
Nme2, Nme3, Nnt, Npc2, Nr0b2, Nradd, Nudt21, Orai1, Orm1, Palm2akap2, Pawr, Pcolce, Pdia3, Pdia4, Pdlim1, Pdlim5, Pecr, Pfdn1, Pgap6, Pigu, Pitpnb, Pkig, Pkp2, Plaat3, Plat,
Plcg1, Plk2, Plpbp, Plpp2, Poglut1, Polr3a, Pon2, Prdx1, Prdx2, Prkar1a, Prkci, Prkd3, Psma6, Psmb2, Psmc5, Ptpn11, Ptprj, Pttg1ip, Pyroxd2, Rab11b, Rab11fip5, Rack1, Rbbp7, Rbm10, Rbm8a,
Rbp1, Rbpms, Rbpms2, Rexo2, RGD1309362, Rheb, Rhoc, Rnf128, Rnls, Rnpep, Rnps1, Rpl23, Rpl29, Rpl39, Rps10, Rps11, Rps19, Rps20, Rps3a, Rps8, Rraga, Rras2, Rrp7a, S100a10, S100a16,
Sdcbp, Sdhd, Sec11a, Sec11c, Selenof, Serbp1, Serpina10, Serpinb9, Sft2d2, Sh3bgr, Slc25a3, Slc25a4, Slc31a2, Slc35e3, Slc38a4, Smpd1, Sncg, Snn, Snrnp27, Snrpel1, Snw1, Snx3, Sod1, Sorbs1, Sorbs2,
Spp2, Sptbn1, Srm, Stmn1, Stt3b, Stx6, Sub1, Suclg1, Sumo3, Tagln, Tagln2, Tceal9, Tes, Tgif1, Tgm2, Tjp1, Tm4sf4, Tmbim6, Tmed10, Tmem147, Tmem175, Tmem222, Tmem43, Tmem50a, Tmod3,
Tnip1, Tpp1, Tpt1, Trpc4ap, Tsc22d1, Tspan12, Tspan3, Ttc1, Ttc13, Ttyh3, Tuba1b, Tubb4b, Ube2j2, UGT1A6, Uqcrc2, Vdac2, Vps25, Vps29, Vsig10, Wdr1, Xpo7, Zfand6
